Organism: Homo sapiens
Source: PTMsigDB
Category: sites that change under a treatment, curated by PhosphoSitePlus

Proteins with sites that go up (48):
- CD3G (CD3 gamma subunit of T-cell receptor complex): Y171 up; PMID 16493040, 19690332
- PTPN6 (protein tyrosine phosphatase non-receptor type 6): Y536 up; PMID 16493040, 19690332
- PTPN11 (protein tyrosine phosphatase non-receptor type 11): Y584 up; PMID 19690332, 22499768
- PLCG1 (phospholipase C gamma 1): Y783 up; Y775 up; PMID 16081816, 17998336, 15558056, 19690332, 17188005, 24412752 and 1 more
- CD5 (CD5 molecule): Y453 up; PMID 11298344, 16493040, 19690332
- WIPF1 (WAS/WASL interacting protein family member 1): S488 up; PMID 12504004, 17711847
- RASAL3 (RAS protein activator like 3): S51 up; PMID 19690332, 22499768
- GSK3B (glycogen synthase kinase 3 beta): S9 up; PMID 21402888, 22499768
- GSK3A (glycogen synthase kinase 3 alpha): S21 up; PMID 12515807, 22499768
- PRKCD (protein kinase C delta): Y313 up; PMID 16493040, 19690332, 22499768
- CD3E (CD3 epsilon subunit of T-cell receptor complex): Y199 up; Y188 up; PMID 16493040, 19690332, 22499768
- CD3D (CD3 delta subunit of T-cell receptor complex): Y160 up; Y149 up; PMID 16493040, 19690332
- WAS (WASP actin nucleation promoting factor): Y291 up; PMID 16493040, 19690332
- CBL (Cbl proto-oncogene): Y731 up; PMID 9525940, 16081816
- ITK (IL2 inducible T cell kinase): Y512 up; PMID 9312162, 16493040, 19690332
- MAPK3 (mitogen-activated protein kinase 3): T202 up; Y204 up; PMID 15657177, 16493040, 10206983, 10604992, 17371994, 10779765 and 6 more
- MAP2K2 (mitogen-activated protein kinase kinase 2): S222 up; S226 up; PMID 10206983, 17998336
- AKT1 (AKT serine/threonine kinase 1): S473 up; PMID 17719247, 12515807, 10958690, 20028775, 21402888
- CTTN (cortactin): S418 up; PMID 19690332, 22499768
- ITSN2 (intersectin 2): Y968 up; PMID 16493040, 19690332
- DOK1 (docking protein 1): Y315 up; PMID 16493040, 22499768
- PTK2B (protein tyrosine kinase 2 beta): Y580 up; PMID 16493040, 20028775
- PAG1 (phosphoprotein membrane anchor with glycosphingolipid microdomains 1): Y417 up; Y317 up; Y341 up; Y163 up; PMID 16493040, 19690332
- MAP2K1 (mitogen-activated protein kinase kinase 1): S222 up; S218 up; PMID 10206983, 17998336
- SLC9A1 (solute carrier family 9 member A1): S703 up; PMID 19690332, 22499768
- PECAM1 (platelet and endothelial cell adhesion molecule 1): Y713 up; PMID 16493040, 19690332
- NUP50 (nucleoporin 50): S221 up; PMID 19690332, 22499768
- ZAP70 (zeta chain of T cell receptor associated protein kinase 70): Y292 up; Y319 up; PMID 7961936, 16493040, 19690332, 10037717, 15268851, 16081816 and 7 more
- PCM1 (pericentriolar material 1): S93 up; PMID 19690332, 22499768
- IQGAP2 (IQ motif containing GTPase activating protein 2): S16 up; PMID 19690332, 22499768
- CD28 (CD28 molecule): Y191 up; PMID 16493040, 19690332
- TRIM28 (tripartite motif containing 28): S473 up; PMID 19690332, 22499768
- PLCG2 (phospholipase C gamma 2): Y753 up; PMID 15509800, 19690332
- LAT (linker for activation of T cells): Y161 up; Y200 up; Y220 up; Y255 up; PMID 16081816, 10811803, 24412752, 15100278, 20460647, 17188005 and 1 more
- LCP2 (lymphocyte cytosolic protein 2): Y128 up; PMID 15388330, 17353368
- TWF2 (twinfilin actin binding protein 2): Y309 up; PMID 16493040, 19690332
- SIT1 (signaling threshold regulating transmembrane adaptor 1): Y90 up; PMID 16493040, 19690332
- MAPK1 (mitogen-activated protein kinase 1): T185 up; Y187 up; PMID 15657177, 10206983, 10604992, 17371994, 10779765, 17998336 and 6 more
- GRAP2 (GRB2 related adaptor protein 2): Y45 up; PMID 16493040, 19690332
- LCK (LCK proto-oncogene, Src family tyrosine kinase): Y394 up; Y505 up; PMID 19426503, 24688028, 16493040, 19690332, 10799545
- MAPK14 (mitogen-activated protein kinase 14): T180 up; Y182 up; PMID 15735648, 10867021, 16493040
- LCP1 (lymphocyte cytosolic protein 1): S5 up; PMID 19690332, 22499768
- STMN1 (stathmin 1): S16 up; S25 up; S38 up; PMID 8245003, 22499768, 8325880, 9686569, 19690332
- PRKCQ (protein kinase C theta): S685 up; PMID 19690332, 22499768
- CD247 (CD247 molecule): Y142 up; Y111 up; Y123 up; Y72 up; Y83 up; Y153 up; PMID 16493040, 19690332, 20541955, 22499768
- ARHGAP35 (Rho GTPase activating protein 35): Y1105 up; PMID 16493040, 19690332
- EVL (Enah/Vasp-like): S331 up; S369 up; PMID 19690332, 22499768
- SHC1 (SHC adaptor protein 1): S36 up; Y427 up; PMID 14749389, 16794602, 15688026, 16493040, 19690332, 22499768

Proteins with sites that go down (1):
- CFL1 (cofilin 1): S3 down; PMID 19690332, 22499768

Signature: ANTI CD3
